Gene set: Immortalized Corneal Endothelial Slc4A11 GSE142635 1
Species: Mus musculus
Database: Enrichr library RNAseq Automatic GEO Signatures Mouse
Study: GSE142635
Set type: genes differentially expressed between conditions of a GEO RNA-seq study

Up-regulated or higher (250):
1700030K09Rik, 2310022B05Rik, 2610008E11Rik, 5830417I10Rik, Aatk, Acly, Acot1, Acsf2, Adam23, Adam33, Adamts5, Adamts1, Adgrl2, Adm, Agap2, Agbl2, AI846148, Amn1, Ank1, Ankrd26, Anks1, Apbb2, Arhgap32, Arhgap8, Arhgef25, Arnt2,
Asxl1, B230217C12Rik, B3galnt1, Bbs1, BC028528, Bcl9, Cables2, Cacna1g, Cacng7, Cand1, Ccdc89, Cd24a, Cdc42bpg, Cdkn1b, Cep68, Cfap74, Cftr, Cldn1, Cldn19, Cmtm4, Cnih2, Cobll1, Col1a1, Col5a2, Cox7a2l,
Crlf1, Crocc2, Cyba, Cyp26b1, Cyp4f17, Dhtkd1, Dkk2, Dkk3, Dock6, Dusp5, Dync2li1, Efna2, Efna5, Egr1, Ehmt1, Eid1, Enpp3, Epas1, Ephb4, Fam221a, Fam229b, Fam32a, Faxc, Fblim1, Fbxo17,
Fgfr2, Flywch2, Foxg1, Foxp4, Fscn1, Gabbr1, Galk2, Gata6, Gdf5, Ggta1, Gm11427, Gm5784, Gng13, Gpr173, Gpx7, Grb10, Grb14, Grik5, Gzf1, Hdac9, Hdgfl2, Hdx, Hr, Hsd17b7, Hspa12b,
Hunk, Ift81, Igf2bp3, Igfbp6, Ildr2, Inka1, Insig1, Ints2, Iqcb1, Isyna1, Itih2, Jak3, Jam3, Kalrn, Kank1, Kcna4, Kdm3b, Klk8, Ldhb, Ldhd, Limd2, Lrrc4, Mab21l2, Macroh2a2, Mapkapk3,
Ebf3, Marcksl1, Meis1, Metap1d, Mex3a, Mgmt, Mier2, Mks1, Mlh3, Mllt1, Mmab, Mpdu1, Msrb3, Mst1r, Myh10, Myl9, Nedd9, Nexn, Nipsnap1, Nme4, Nphp4, Nptx1, Nr4a1, Nudt14, Nyap1,
Obsl1, Osbpl6, Osr1, P4ha3, Paip2, Pald1, Pcdhb15, Pcdhgb7, Pde10a, Pex3, Pja2, Plac8, Plcg1, Plxnb1, Prepl, Prex1, Prxl2b, Ptgir, Ptgis, Rab6b, Rcn3, Reep2, Rem1, Rgma, Rhov,
Rnf24, RP23-313J14.7, Rpl39l, Rps6ka1, Rtl1, Scarf2, Secisbp2l, Aig1, Shc2, Shc4, Sik1, Six1, Slc22a17, Slc2a3, Slc35d2, Slc38a4, Smox, Snai1, Sned1, Snrpn, Sox11, Sox12, Sox2, Spag4, Spmip7,
Spry3, Spry4, Srrm4, St6galnac2, Sugp2, Syngap1, Synpo2, Tac1, Tbx15, Tceanc2, Tead2, Tead3, Tedc2, Tgif2, Thy1, Tiam1, Tiam2, Tmem100, Tmlhe, Tnfsf10, Tor2a, Tram1l1, Trib2, Trim71, Trps1,
Ugp2, Unkl, Vangl2, Vps51, Wasf3, Washc3, Wnk4, Wwp2, Ypel1, Zcchc3, Zfp105, Zfp217, Zfp286, Zfp422, Zfp521, Zfp60, Zfp773, Zfp799, Zfp866, Zfp941, Zfp982, Zpbp, Zscan21, Zswim4

Down-regulated or lower (250):
5730416F02Rik, A530084C06RIK, Abca8b, Abcc4, Abtb2, Adgrf5, Aifm1, Als2cl, Anxa2, Aopep, Ap1g2, Ap3m1, Appl1, Arhgef3, Atp10d, B3gnt3, BC030500, Bdh1, Bhlhe40, Bhlhe41, Brinp3, CAAA01147332.1, Cacng8, Cadps, Casp1,
Ccdc68, Ccl9, Ccn5, Ccser1, Cdc42bpa, Cdk16, Chd9, Chmp7, Cln5, Clybl, Cntnap4, Cpeb2, Ctsc, Cyfip2, Dagla, Dbndd2, Desi2, Dlat, Dll1, Dmd, Dmxl2, Dnaja4, Dock5, Dpp6, Dpysl3,
Dusp18, Dynap, Eif2s3x, Elfn1, Elovl1, Eola1, Ero1b, Ezr, Fam20a, Farp2, Filip1, Flna, Fmnl1, Frrs1, Gabra1, Gabrb2, Gap43, Gatm, Gdf7, Gfod1, Glce, Gm12901, Gm13341, Gm14094, Gm14165,
Gm14419, Gm15097, Gm15128, Gm16380, Gm2004, Gm26992, Gm3375, Gm4742, Gm5292, Gm5828, Gm5909, Gm6728, Gm7984, Gm7993, Gm8036, Gm8199, Gm8420, Gm8730, Gm9625, Grem1, Gspt2, Havcr2, Hcn1, Hes1, Hs3st3b1,
Htatip2, Htatsf1, Hycc1, Ide, Ifi27l2a, Il17rc, Il1rn, Inhba, Isoc1, Itga5, Itga7, Itgb7, Itpripl2, Kcnj15, Kdm5c, Klf10, Krt14, Ktn1, Lamb3, Las1l, Ldlrad4, Lrrc4c, Lrrc8b, Lrrc8d, Lrrk1,
Lyn, Macir, Magt1, Map4, Map6, Marchf11, Mecom, Meis3, Metrnl, Micu2, Miga1, Mmgt1, Mpp2, Msn, Mtus1, Myh3, Myo5a, Nap1l2, Nav3, Ncam1, Nceh1, Ndfip2, Nefm, Nes, Nherf1,
Nlrp4e, Nomo1, Npy1r, Nudt9, Nxph4, Odaph, Ostf1, Otud7a, P2ry10b, P2ry2, Panx1, Pbdc1, Pcdh7, Pcsk5, Pdhb, Pdlim1, Phospho1, Piezo2, Pkp2, Pla1a, Plod1, Plod3, Pls3, Pou3f3, Ppfibp1,
Ppihl, Ppp1r13l, Ppp2r5a, Ptprg, Rab27b, Rabggta, Ralgps2, Rapgef5, Raph1, Rarg, Rasal2, Rell1, Retreg1, Rnf152, Rnh1, Rpl15-ps6, Rplp0-ps1, Rragb, Satb1, Sdc2, Sdc3, Sema3b, Serpinb2, Serpine1, Sgsm1,
Sh3bgrl2, Slc16a3, Slc2a1, Slc4a4, Slc6a15, Slc6a8, Slc9a7, Slitrk6, Snca, Sp8, Sprr1a, Sprr2a2, Sptlc2, Steap2, Stk10, Stmn2, Syn1, Syt17, Tbc1d8b, Tbx18, Tenm4, Tfe3, Tg, Timp1, Tmem151a,
Tnfrsf1b, Tnfrsf21, Tpm3-rs7, Tpst2, Trim16, Trpc5os, Tshz2, Tsku, Tspan12, Tspan7, Tsx, Ttll7, Ubac2, Uchl3, Ulbp1, Unc5b, Vcam1, Vdac2, Vldlr, Vnn1, Wsb2-ps, Xlr, Zbtb38, Zdhhc20, Zdhhc3
